# LJP006 HA1E 24H-radicicol-10

Organism: Homo sapiens
Source: Enrichr library LINCS L1000 Chem Pert
Set type: genes differentially expressed after treatment with a drug or compound
Resource: https://clue.io/

Up-regulated or higher (248):
TUT7, BLNK, EMP1, SERINC1, NEDD4L, CCDC68, SPAG9, CXCR4, MMP9, RMND5A, IGL, ADIRF, GAL, NRN1, ASS1, CPD, SYNE3, TBC1D15, UGDH, CDKN1A, NANS, FAM53C, MAP1LC3B, KLHL21, COQ10B,
LGALS3, H2BC8, RSRP1, ODC1, CLEC3B, CLU, ARL4C, ANKRD10, PMP22, S100P, TSPYL2, SPP1, DNAJB1, BCL6, RGS16, NEU1, JMJD6, MAGEB2, LIAS, ENTPD1, KLHL24, CD14, GADD45B, KRT19, EDNRB,
ZNF394, MT1E, TSPAN13, POLG2, TRIM36, CXCL13, NPC1, RBM47, SPDEF, TNFAIP3, SLC38A2, CP, KLF4, CA2, JUNB, RGS2, SLC2A3, NAA16, YTHDF1, NR4A2, GATA3, CDC25A, DNAJC2, TPSAB1, FOSB,
KCTD5, STX1A, GFPT1, PPP1R15A, HMOX1, DUSP1, HERPUD1, COL3A1, SERPING1, DUSP5, SLC12A2, HEY1, RB1CC1, ATF3, THBD, GPM6B, JCHAIN, ARC, FCGR2A, RNASET2, HAUS3, ANXA1, ENPP2, HBEGF, MAFB,
RGS1, HSPB8, CDKN1C, ZFP36, MTUS1, TDO2, A2M, GADD45A, IL10RA, RND1, ABCG1, FCER1G, MSX2, HYOU1, SERPINI1, RAE1, TPSB2, MYLIP, DNAJB9, CHORDC1, PMAIP1, ZNF91, ID2, FOS, BRD2,
OSR2, AKR1C2, TENT5C, SPARCL1, DUSP6, ADM, MT1X, IRF8, BRAP, H2BC12, LYRM1, HGF, BIK, FCGBP, TCP1, PCDH17, ENPEP, NUP58, ZBTB11, WIPI1, MT1M, GLRX, SEC24A, ANKRD12, AKR1C1,
SOD2, CTH, TRIB3, BAG3, CRELD2, SAT1, GEM, CITED2, HES1, RHOB, PRKCB, CCNL1, DUSP2, PLAUR, CD55, RGCC, DDIT3, TWIST1, MEF2C, BTG1, GTF2B, HECA, MAOA, IGKC, HSPH1,
ZNF274, MSX1, RNMT, GCH1, UPP1, CD9, IRS2, H1-2, TMEM158, BAMBI, RSRC2, GABARAPL1, CD200, HLA-E, CX3CR1, HLA-DQA1, MT1F, EFNB2, SGK1, ZFAND5, ZNF331, NXF1, COL9A3, JOSD1, WIF1,
TXNRD1, IER5, ABHD3, OSER1, ABCG2, PRKAR2B, GATA2, CEBPB, SCGB2A2, DUSP4, SMIM7, EGR1, TERF2IP, TOB1, RIOK3, HSPA6, COL15A1, PELI1, MMP1, IL1R2, CD163, ITM2A, IGHM, NR4A3, PPM1D,
IER2, CDK5R1, ATF4, HEXIM1, EFNA1, IGKV1-5, CEACAM7, IFRD1, NDRG1, GPRC5A, NELL2, ZBTB10, SQSTM1, BMP2, MIR22HG, TXNL4B, TRIB1, MAFF, MUC5B, HSP90B1, SERPINF1, AP1G1, DNAJB4

Down-regulated or lower (114):
ADCY9, ADO, AK4, AKR1B1, AKR7A2, ARMCX1, ATP5MC2, AUTS2, B3GNT1, BNC2, BST2, CALD1, CCNG1, CD24, CD59, CDH2, CDK1, CDK4, COL4A5, COL5A1, CYB5A, CYP1B1, DAG1, DES, DHCR24,
DHRS1, DICER1, DKK3, DLD, DNPH1, DPYSL3, EFEMP1, EGFR, EIF5A, ELAC2, EREG, FLNA, FOCAD, FPGS, GAS1, GREM1, GSDME, GSPT2, GSTM3, IGF1R, IGLL1, IMP3, IRS1, KANK1, KLHL9,
KRT7, KYAT3, LAMC1, LAPTM4B, LDOC1, LGALS3BP, LOXL1, LRIG1, LSM6, LTBP1, LTBP2, MAP1B, MEIS1, MRPL12, MRPL15, MSRB2, MTCH2, MYH10, NBN, NNT, NOTCH2, NREP, NRIP1, NXN, PALLD,
PBX3, PDHB, PDLIM4, PEBP1, PEG10, PFKP, PGM1, PIGC, PLAT, PNMA2, PRORP, PTGIS, RHOBTB1, RIOX1, RPL22, RPP38, RRAGA, RRS1, SFRP1, SLC25A6, SLC4A4, SLC5A6, SMAD3, SUV39H1, SVIL,
TACSTD2, TGFB1I1, TGM2, THBS1, TIMM9, TNS3, TPM1, TSPYL5, TUBB, TYMS, UCHL1, VDAC3, ZMIZ1, ZMYM3
